CPC010 MCF7 24H-toremifene-10.0
Homo sapiens, Enrichr library LINCS L1000 Chem Pert

Set type: genes differentially expressed after treatment with a drug or compound
Resource: https://clue.io/

Up-regulated or higher (67):
- ABCA5 (ATP binding cassette subfamily A member 5)
- ABCA6 (ATP binding cassette subfamily A member 6)
- ADAM20 (ADAM metallopeptidase domain 20)
- ADCK2 (aarF domain containing kinase 2)
- ADH5 (alcohol dehydrogenase 5 (class III), chi polypeptide)
- AKR7A2 (aldo-keto reductase family 7 member A2)
- AMOT (angiomotin)
- APEH (acylaminoacyl-peptide hydrolase)
- APLNR (apelin receptor)
- APOC1 (apolipoprotein C1)
- ATXN1 (ataxin 1)
- BAIAP2 (BAR/IMD domain containing adaptor protein 2)
- BEX4 (brain expressed X-linked 4)
- BIRC2 (baculoviral IAP repeat containing 2)
- BLK (BLK proto-oncogene, Src family tyrosine kinase)
- BLNK (B cell linker)
- BLOC1S1 (biogenesis of lysosomal organelles complex 1 subunit 1)
- BMP3 (bone morphogenetic protein 3)
- BTN3A2 (butyrophilin subfamily 3 member A2)
- CALM1 (calmodulin 1)
- CAPN1 (calpain 1)
- CARTPT (CART prepropeptide)
- CASP10 (caspase 10)
- CAV2 (caveolin 2)
- CD40 (CD40 molecule)
- CDC45 (cell division cycle 45)
- CEP85 (centrosomal protein 85)
- CLEC4A (C-type lectin domain family 4 member A)
- COG2 (component of oligomeric golgi complex 2)
- CRYZ (crystallin zeta)
- CYP2A7P1 (cytochrome P450 family 2 subfamily A member 7 pseudogene 1)
- DMPK (DM1 protein kinase)
- DNMT3L (DNA methyltransferase 3 like)
- DUSP22 (dual specificity phosphatase 22)
- DYNC1LI2 (dynein cytoplasmic 1 light intermediate chain 2)
- EI24 (EI24 autophagy associated transmembrane protein)
- EIF1AX (eukaryotic translation initiation factor 1A X-linked)
- ERBB2 (erb-b2 receptor tyrosine kinase 2)
- ETV2 (ETS variant transcription factor 2)
- GAA (alpha glucosidase)
- GAR1 (GAR1 ribonucleoprotein)
- HEG1 (heart development protein with EGF like domains 1)
- HESX1 (HESX homeobox 1)
- IGFBP1 (insulin like growth factor binding protein 1)
- IGFBP2 (insulin like growth factor binding protein 2)
- IQGAP1 (IQ motif containing GTPase activating protein 1)
- ITSN2 (intersectin 2)
- KCNK5 (potassium two pore domain channel subfamily K member 5)
- L1CAM (L1 cell adhesion molecule)
- LAMB4 (laminin subunit beta 4)
- MLLT11 (MLLT11 transcription factor 7 cofactor)
- NRF1 (nuclear respiratory factor 1)
- NVL (nuclear VCP like)
- OPRM1 (opioid receptor mu 1)
- PROS1 (protein S)
- RFC5 (replication factor C subunit 5)
- RREB1 (ras responsive element binding protein 1)
- SLC26A1 (solute carrier family 26 member 1)
- SMC1A (structural maintenance of chromosomes 1A)
- SOX11 (SRY-box transcription factor 11)
- TATDN2 (TatD DNase domain containing 2)
- TCFL5 (transcription factor like 5)
- TMT1A (thiol methyltransferase 1A)
- TRAPPC3 (trafficking protein particle complex subunit 3)
- TRIM13 (tripartite motif containing 13)
- WASHC4 (WASH complex subunit 4)
- ZNF451 (zinc finger protein 451)

Down-regulated or lower (113):
- ACTR5 (actin related protein 5)
- ZNHIT2 (zinc finger HIT-type containing 2)
- LINC01565 (long independently transcribed non-coding RNA 1565)
- ALOX12 (arachidonate 12-lipoxygenase, 12S type)
- ELK4 (ETS transcription factor ELK4)
- GK (glycerol kinase)
- FGF18 (fibroblast growth factor 18)
- ACTB (actin beta)
- LAGE3 (L antigen family member 3)
- ELAC1 (elaC ribonuclease Z 1)
- ARID3B (AT-rich interaction domain 3B)
- ZNF783 (zinc finger protein 783)
- DBN1 (drebrin 1)
- ZNHIT6 (zinc finger HIT-type containing 6)
- ADCY1 (adenylate cyclase 1)
- DLX4 (distal-less homeobox 4)
- POLR1HASP (POLR1H antisense, pseudogene)
- PTPN21 (protein tyrosine phosphatase non-receptor type 21)
- BAZ2A (bromodomain adjacent to zinc finger domain 2A)
- PPP1R14B (protein phosphatase 1 regulatory inhibitor subunit 14B)
- LPGAT1 (lysophosphatidylglycerol acyltransferase 1)
- PGAM1 (phosphoglycerate mutase 1)
- COX5B (cytochrome c oxidase subunit 5B)
- MROH9 (maestro heat like repeat family member 9)
- DDX19A (DEAD-box helicase 19A)
- ARHGAP26 (Rho GTPase activating protein 26)
- GNB3 (G protein subunit beta 3)
- ASGR1 (asialoglycoprotein receptor 1)
- LRP3 (LDL receptor related protein 3)
- KRT5 (keratin 5)
- CD47 (CD47 molecule)
- CSNK1A1 (casein kinase 1 alpha 1)
- BAHCC1 (BAH domain and coiled-coil containing 1)
- NQO2 (N-ribosyldihydronicotinamide:quinone dehydrogenase 2)
- ZNF787 (zinc finger protein 787)
- FOLH1 (folate hydrolase 1)
- CCN2 (cellular communication network factor 2)
- ARHGDIB (Rho GDP dissociation inhibitor beta)
- GABRG2 (gamma-aminobutyric acid type A receptor subunit gamma2)
- DEGS1 (delta 4-desaturase, sphingolipid 1)
- AMD1 (adenosylmethionine decarboxylase 1)
- CTRL (chymotrypsin like)
- AXIN1 (axin 1)
- ZP2 (zona pellucida glycoprotein 2)
- POP4 (POP4 ribonuclease P/MRP subunit)
- EIF2B3 (eukaryotic translation initiation factor 2B subunit gamma)
- PRR5 (proline rich 5)
- ZNF839 (zinc finger protein 839)
- MYL9 (myosin light chain 9)
- TIMM17B (translocase of inner mitochondrial membrane 17B)
- GTF2A1 (general transcription factor IIA subunit 1)
- ACTA1 (actin alpha 1, skeletal muscle)
- SNHG20 (small nucleolar RNA host gene 20)
- H2AC6 (H2A clustered histone 6)
- EED (embryonic ectoderm development)
- SMC4 (structural maintenance of chromosomes 4)
- GUCA2B (guanylate cyclase activator 2B)
- CLCNKB (chloride voltage-gated channel Kb)
- CCNK (cyclin K)
- GFI1B (growth factor independent 1B transcriptional repressor)
- CDC42BPA (CDC42 binding protein kinase alpha)
- ANKRD12 (ankyrin repeat domain 12)
- PSME2 (proteasome activator subunit 2)
- ZYX (zyxin)
- TLE1 (TLE family member 1, transcriptional corepressor)
- MTCL1 (microtubule crosslinking factor 1)
- GPX7 (glutathione peroxidase 7)
- ANKHD1 (ankyrin repeat and KH domain containing 1)
- EPS8L2 (EPS8 signaling adaptor L2)
- ZNF79 (zinc finger protein 79)
- ADGRA2 (adhesion G protein-coupled receptor A2)
- PAFAH1B3 (platelet activating factor acetylhydrolase 1b catalytic subunit 3)
- CD8B (CD8 subunit beta)
- ALOX12B (arachidonate 12-lipoxygenase, 12R type)
- ZNRF4 (zinc and ring finger 4)
- BAD (BCL2 associated agonist of cell death)
- ZNHIT1 (zinc finger HIT-type containing 1)
- ZZEF1 (zinc finger ZZ-type and EF-hand domain containing 1)
- APOL1 (apolipoprotein L1)
- ZNHIT3 (zinc finger HIT-type containing 3)
- PIGH (phosphatidylinositol glycan anchor biosynthesis class H)
- HDC (histidine decarboxylase)
- NUSAP1 (nucleolar and spindle associated protein 1)
- ARL1 (ARF like GTPase 1)
- URI1 (URI1 prefoldin like chaperone)
- CES3 (carboxylesterase 3)
- BCL6 (BCL6 transcription repressor)
- PEX11A (peroxisomal biogenesis factor 11 alpha)
- ZNF93 (zinc finger protein 93)
- ATP8B4 (ATPase phospholipid transporting 8B4 (putative))
- IPO9 (importin 9)
- DCAKD (dephospho-CoA kinase domain containing)
- STAT5B (signal transducer and activator of transcription 5B)
- ZSCAN16 (zinc finger and SCAN domain containing 16)
- ANXA3 (annexin A3)
- ZRSR2 (zinc finger CCCH-type, RNA binding motif and serine/arginine rich 2)
- BCKDHB (branched chain keto acid dehydrogenase E1 subunit beta)
- CDC16 (cell division cycle 16)
- GPATCH3 (G-patch domain containing 3)
- FXYD3 (FXYD domain containing ion transport regulator 3)
- CD86 (CD86 molecule)
- ARAP2 (ArfGAP with RhoGAP domain, ankyrin repeat and PH domain 2)
- ATP6V1D (ATPase H+ transporting V1 subunit D)
- ZSCAN12 (zinc finger and SCAN domain containing 12)
- TGFBR2 (transforming growth factor beta receptor 2)
- LRP10 (LDL receptor related protein 10)
- ZC2HC1C (zinc finger C2HC-type containing 1C)
- PPP1R13B (protein phosphatase 1 regulatory subunit 13B)
- ZNF84 (zinc finger protein 84)
- ANKLE2 (ankyrin repeat and LEM domain containing 2)
- TFDP1 (transcription factor Dp-1)
- LSR (lipolysis stimulated lipoprotein receptor)
- ZPBP (zona pellucida binding protein)
